Organism: Homo sapiens
Source: ChEA3 benchmark signatures
Content: genes that go up after a single transcription factor is knocked out, knocked down or overexpressed (GEO study)

Genes (120):
- ACTG1 (actin gamma 1)
- ADA (adenosine deaminase)
- ADGRE5 (adhesion G protein-coupled receptor E5)
- AKR1C2 (aldo-keto reductase family 1 member C2)
- AKR1C3 (aldo-keto reductase family 1 member C3)
- ALOX5AP (arachidonate 5-lipoxygenase activating protein)
- ANXA2 (annexin A2)
- AQP9 (aquaporin 9)
- ARL4A (ARF like GTPase 4A)
- ARPC2 (actin related protein 2/3 complex subunit 2)
- AZIN1 (antizyme inhibitor 1)
- CACYBP (calcyclin binding protein)
- CCL20 (C-C motif chemokine ligand 20)
- CCNA1 (cyclin A1)
- CD55 (CD55 molecule (Cromer blood group))
- CD70 (CD70 molecule)
- CD82 (CD82 molecule)
- CDC42SE2 (CDC42 small effector 2)
- CERS6 (ceramide synthase 6)
- CES1 (carboxylesterase 1)
- CHSY1 (chondroitin sulfate synthase 1)
- CKS2 (CDC28 protein kinase regulatory subunit 2)
- CLEC2B (C-type lectin domain family 2 member B)
- CLEC5A (C-type lectin domain containing 5A)
- CLIC1 (CLIC family member 1)
- CLIC2 (CLIC family member 2)
- CSF2 (colony stimulating factor 2)
- CSTB (cystatin B)
- CTSH (cathepsin H)
- CXCL1 (C-X-C motif chemokine ligand 1)
- CXCL2 (C-X-C motif chemokine ligand 2)
- CXCL8 (C-X-C motif chemokine ligand 8)
- CXCR4 (C-X-C motif chemokine receptor 4)
- DCAF6 (DDB1 and CUL4 associated factor 6)
- DEFA3 (defensin alpha 3)
- DENND10P1 (DENND10 pseudogene 1)
- DNAJB1 (DnaJ heat shock protein family (Hsp40) member B1)
- EHD1 (EH domain containing 1)
- EVI2B (ecotropic viral integration site 2B)
- F8A1 (coagulation factor VIII associated 1)
- FAM107B (family with sequence similarity 107 member B)
- FAM117A (family with sequence similarity 117 member A)
- GAPDH (glyceraldehyde-3-phosphate dehydrogenase)
- GLA (galactosidase alpha)
- HEY1 (hes related family bHLH transcription factor with YRPW motif 1)
- HINT1 (histidine triad nucleotide binding protein 1)
- HSP90AA1 (heat shock protein 90 alpha family class A member 1)
- HSPA1B (heat shock protein family A (Hsp70) member 1B)
- HSPB1 (heat shock protein family B (small) member 1)
- HSPH1 (heat shock protein family H (Hsp110) member 1)
- ID2B (inhibitor of DNA binding 2B (pseudogene))
- IL12B (interleukin 12B)
- IL1A (interleukin 1 alpha)
- IL1B (interleukin 1 beta)
- IL23A (interleukin 23 subunit alpha)
- IL36G (interleukin 36 gamma)
- IL6 (interleukin 6)
- INSIG1 (insulin induced gene 1)
- IRF8 (interferon regulatory factor 8)
- LAPTM5 (lysosomal protein transmembrane 5)
- LCP1 (lymphocyte cytosolic protein 1)
- LGALS1 (galectin 1)
- MAP2K1 (mitogen-activated protein kinase kinase 1)
- ME2 (malic enzyme 2)
- MT-ATP6 (mitochondrially encoded ATP synthase 6)
- MT-CO1 (mitochondrially encoded cytochrome c oxidase I)
- MT-CO2 (mitochondrially encoded cytochrome c oxidase II)
- MT-ND2 (mitochondrially encoded NADH dehydrogenase 2)
- MT-ND3 (mitochondrially encoded NADH dehydrogenase 3)
- MT-ND4 (mitochondrially encoded NADH dehydrogenase 4)
- MT1H (metallothionein 1H)
- MT2A (metallothionein 2A)
- MTPN (myotrophin)
- NCF2 (neutrophil cytosolic factor 2)
- NCOA7 (nuclear receptor coactivator 7)
- NFKBIZ (NFKB inhibitor zeta)
- NRIP3 (nuclear receptor interacting protein 3)
- OPHN1 (oligophrenin 1)
- P2RY8 (P2Y receptor family member 8)
- PLAC8 (placenta associated 8)
- PLAUR (plasminogen activator, urokinase receptor)
- PLEK (pleckstrin)
- PLEKHB2 (pleckstrin homology domain containing B2)
- PMAIP1 (phorbol-12-myristate-13-acetate-induced protein 1)
- PMP22 (peripheral myelin protein 22)
- PPP1CC (protein phosphatase 1 catalytic subunit gamma)
- PRDX1 (peroxiredoxin 1)
- PSMC1 (proteasome 26S subunit, ATPase 1)
- PSMD14 (proteasome 26S subunit, non-ATPase 14)
- PTGER4 (prostaglandin E receptor 4)
- PTPRO (protein tyrosine phosphatase receptor type O)
- PTTG1IP (PTTG1 interacting protein)
- PTX3 (pentraxin 3)
- RAB32 (RAB32, member RAS oncogene family)
- RAC2 (Rac family small GTPase 2)
- RAP1A (RAP1A, member of RAS oncogene family)
- RARA (retinoic acid receptor alpha)
- RASEF (RAS and EF-hand domain containing)
- RIPK2 (receptor interacting serine/threonine kinase 2)
- RPL13AP6 (ribosomal protein L13a pseudogene 6)
- S100A10 (S100 calcium binding protein A10)
- S100A12 (S100 calcium binding protein A12)
- S100A8 (S100 calcium binding protein A8)
- S100A9 (S100 calcium binding protein A9)
- SELENOS (selenoprotein S)
- SRGN (serglycin)
- STIP1 (stress induced phosphoprotein 1)
- STOM (stomatin)
- SYPL1 (synaptophysin like 1)
- TDP2 (tyrosyl-DNA phosphodiesterase 2)
- TFPI2 (tissue factor pathway inhibitor 2)
- TM4SF1 (transmembrane 4 L six family member 1)
- TNF (tumor necrosis factor)
- TRMT112 (tRNA methyltransferase activator subunit 11-2)
- TUBB6 (tubulin beta 6 class V)
- UBB (ubiquitin B)
- UBC (ubiquitin C)
- VIM (vimentin)
- YBX3 (Y-box binding protein 3)
- ZFAND2A (zinc finger AN1-type containing 2A)

Experiment: MYB OE HUMAN GSE2816 CREEDSID GENE 2154 UP
